Organism: Homo sapiens
Source: CM4AI KOLF21J CRISPRi Gene Perturbation Atlas, Harmonizome

Up-regulated genes (233):
AADACL3, AANAT, ABCC10, ABCC4, ABCG4, ACKR3, ACTL10, ADGB, ADGRD1, ADORA3, AGXT2, ALDH3A1, ALX1, ANGPTL8, ANKRD33, AOC3, APLN, AQP3, ARL14EPL, ART1, ASB17, ASCL2, ATOH1, ATP13A5, ATP1A2,
AZGP1, BAG2, BBS5, BCAS1, BRICD5, BRINP2, C10orf67, C16orf78, C19orf38, C20orf144, C2CD4B, C7, CALM2, CASQ1, CCN1, CD177, CD248, CD48, CFAP54, CFAP65, CFAP77, CFHR4, CH25H, CHADL, CHCT1,
CHIT1, CHST5, CIB4, CITED1, CLDN1, CLDN24, COLEC10, CORO1A, CPA2, CSAG1, CXorf58, CYP2C18, DAW1, DDX43, DHX57, DNASE1L2, EFNB2, FAM177B, FAR2, FBXL22, FBXO47, FKBP6, FOXK1, FPR1, FUT3,
FZD5, GARIN3, GBA3, GMCL2, GPR50, GPR78, GPRC5A, GRIN3A, GRM6, GSC, GSTT2, H3-7, HCLS1, HEATR9, HLA-DMB, HPR, HROB, IL11RA, IL21R, ILKAP, ITGA11, ITGB5, JSRP1, KAT7, KCNJ15,
KDM5B, KPNA7, KRT86, KRTAP13-4, LCN2, LHX1, LIMD1, LOC124902436, LRRC26, LRRC34, LRRC74B, LRRIQ3, LY6G6C, LYNX1, MAGEA3, MAGEL2, MAGT1, MAPK13, MAPKBP1, MLIP, MLX, MMP10, MROH5, MRPS28, MS4A1,
MS4A4E, MT1A, MYH13, MYLK, NEUROG3, NFIL3, NIBAN3, NKAPL, NPIPA9, NXPE1, NYX, OAZ3, OR10A4, OR1F1, OR2B6, OR4M2, OR51L1, OXGR1, PAGE4, PAIP2B, PARP10, PATE2, PCDH1, PCDHGA12, PCDHGA2,
PDZD9, PDZRN4, PENK, PINK1, PISD, PLAAT2, PLK5, PNPT1, POF1B, POR, PRAP1, PRDM1, PRDM9, PRELP, PRG4, PTPRQ, PUS7, RBM24, RBP4, RBPJL, RHCG, RNASE1, RNF112, RPS29, RSPH10B,
RTP4, RUFY4, S100A1, SERPINE3, SERTM1, SF3A1, SFRP4, SH2D7, SHE, SIGIRR, SIM2, SIX4, SLC15A5, SLC16A6, SLC22A6, SLC22A8, SLC30A4, SLC39A4, SLC40A1, SLC5A1, SLC67A1, SLC6A20, SLC6A4, SLC9D1, SLCO2B1,
SMCO3, SMIM14, SOX13, SOX17, SP6, SPAAR, SPDYE2B, SPEM1, SPINT4, STX2, SULT1A3, SUSD6, TDRD6, TLNRD1, TMEM179, TMEM234, TMEM59, TMPRSS13, TNFRSF18, TNFSF10, TP63, TRAF2, TREH, TSSK6, TTLL13,
VWA3A, WDR5, WIPI2, XYLT2, ZACN, ZBTB16, ZNF516, ZNF780B

Silenced gene: MGST3
